# CHUK.IKBKB LJP001 MDAMB231 24H:BRD-K13566078-003-03-7:10

Organism: Homo sapiens
Source: KEA3, L1000FWD kinase drug targets library
Content: genes that change under drugs that target the kinase (L1000)

Genes (451):
A2M, ABCA1, ABCC3, ABI1, ACKR1, ACOX2, ACSF2, AHNAK2, AK2, AKAP8L, AKIRIN1, AKR1B10, AKR1C3, ALDH1A1, ALG5, AMD1, ANKHD1, ANKRD36B, ANXA1, ANXA3, AP1G1, APLP2, APOD, AQP3, AQP9,
ARAP2, ARFIP2, ARG1, ARID1A, ARIH1, ARMC8, ARPP19, ARPP21, ASS1, ATF3, ATP2A2, ATP2B1, ATP2C1, AURKB, B3GNT2, B4GALT5, BACH1, BANK1, BBX, BCL6, BCLAF1, BDKRB2, BEX3, BHLHE41, BNIP2,
BTG1, BTG3, C7, CA2, CAPG, CAV1, CCDC90B, CCNJ, CD200, CD36, CD48, CDC25B, CDC42, CDK17, CDK5R1, CDKN1B, CDKN2AIP, CELF2, CEMIP, CEP55, CGRRF1, CHI3L2, CHMP6, CHN2, CHORDC1,
CHST15, CLCA4, CLIC5, CLN5, CLU, CNOT8, CNPY2, COA3, COCH, COG4, COL9A2, COQ9, CPD, CPE, CREBBP, CRIM1, CRISP3, CRY1, CST3, CSTA, CUL5, CX3CR1, CXADR, CXCL1, CXCL8,
CYLD, CYP1A1, CYRIA, CYTH1, DALRD3, DCK, DDX3X, DEFA4, DEGS1, DERL1, DESI1, DHRS2, DIDO1, DLG1, DNAJC6, DPT, DUSP14, DUSP2, DYRK1A, DYRK2, EDNRA, EED, EGR1, EGR3, EIF1B,
EMP1, ENC1, ENDOD1, ENPP2, ENPP4, ETS2, F2RL1, FAM50A, FAM86B1, FASTKD5, FBLN1, FBP1, FBXO11, FCN1, FEM1B, FGFR4, FHOD3, FN1, FOLR1, FOXJ3, FOXO1, FUBP1, FXYD5, G3BP2, GABPB1,
GAD1, GADD45B, GAS1, GAS7, GATA6, GATM, GCA, GGT1, GLUL, GNPAT, GNPDA1, GNPTAB, GPRC5B, GPX3, GSDME, GSN, GTPBP4, H1-10, H2BC21, H2BC8, HECA, HHEX, HIC2, HIPK1, HIVEP1,
HK2, HMGCS2, HNRNPD, HNRNPH3, HOOK2, HOXC10, HSP90AB1, HSPA13, ID2, IDI1, IFI27, IFITM1, IGFBP3, IGFBP6, IGLL1, IL7R, ITGA6, ITM2A, JAG1, JARID2, JUP, KCNJ15, KCNJ16, KCNJ2, KCNN4,
KDM6A, KLF10, KLF4, KLF6, KLHL2, KLHL7, KLK10, KLRB1, KRAS, KRT14, KRT15, KRT23, KRT5, KRT6A, KRT6B, KRT7, LAMP1, LCN2, LDB2, LMNB1, LUM, LYZ, MAFB, MAFF, MAGEA3,
MAGEA6, MAGED2, MAP2K1, MAP2K3, MARCKSL1, MCL1, MEA1, MED17, MEX3C, MGP, MMP9, MOXD1, MRPL12, MRPL17, MRPL57, MRPS33, MSL2, MTSS1, MXRA5, MYBPC1, MYC, MYLIP, NACA, NAV3, NCOA2,
NDUFA8, NDUFAF3, NEBL, NECAP1, NFX1, NOLC1, NPRL2, NRGN, NUP153, NUP58, NUP98, OAT, OBSL1, OGA, OLFM4, ORC3, ORMDL2, OXTR, PAEP, PARP4, PAX8, PBX3, PCK1, PCMT1, PDE2A,
PDE6D, PDGFA, PDIA3, PDP1, PELI1, PIK3R1, PLAAT3, PLAGL1, PLEKHF2, PLK2, PLP1, PLPP3, PLTP, PMAIP1, PMS1, PNMA2, PODXL, POLG2, POP5, POPDC3, PPBP, PPM1B, PPM1D, PPP1R15A, PPP2R5A,
PPP3R1, PRKAR2B, PRPF4, PSAP, PSMD12, PTGES, PURA, PYCARD, QKI, RAB11FIP1, RAB13, RACK1, RAD51C, RAD9A, RAE1, RALA, RAPGEF2, RBM38, RBM7, RCAN1, RCOR1, RGS5, RLF, RMND5A, RNASE1,
RNASEH2A, RNF11, RNF128, RNF138, RNF38, RPL31, RRN3, RTL8C, RUNX1, RWDD2B, RXYLT1, RYBP, S100A8, S100A9, SCGB1A1, SCGB1D2, SCGB2A2, SEL1L3, SELENBP1, SELENOP, SEMA5A, SENP6, SERPINA1, SERPINB2, SFN,
SFPQ, SIAH1, SKP1, SLC12A8, SLC16A3, SLC2A10, SLC2A3, SLC2A6, SLC30A1, SLC67A1, SMURF1, SNRK, SON, SOX17, SOX4, SPARCL1, SPATA20, SPATS2L, SPG11, SPRR1B, STC1, STK17A, STK17B, STX4, STXBP1,
STXBP6, SUB1, SULF1, SUPT20H, TACC1, TACSTD2, TAF10, TCEAL9, TCF4, TEK, TENT5C, TERF1, TERF2IP, TFAM, TFAP2C, TFPI, TGFBR2, THAP11, THAP12, THBS1, THUMPD1, TIMM9, TLE4, TLK2, TMEM223,
TMEM35A, TMEM97, TMPO, TMT1A, TOM1L1, TOR1A, TP53BP2, TP53I3, TPCN1, TRAK2, TRAPPC12, TRAPPC3, TRIP6, TSC22D2, TSC22D3, TSPAN13, TSPAN7, TSPYL1, TSPYL5, TUBB2A, TUFT1, TXNIP, TXNL4B, UBE2D1, UCHL3,
UCP2, UGCG, UGGT2, USO1, VCPKMT, VOPP1, VWA8, VWF, WASHC3, WDR47, WIF1, WIPF2, WT1, WWP1, YRDC, YTHDF2, ZBTB10, ZBTB18, ZC3HAV1, ZCCHC2, ZDHHC6, ZDHHC7, ZNF12, ZNF185, ZNF468,
ZNF638
